Gene list: EPCAM OE human GSE41804 sample 369
Species: Homo sapiens
Database: Enrichr library Gene Perturbations from GEO
Study: GSE41804
Set type: genes differentially expressed after knockdown, knockout, mutation or overexpression of the named gene
Resource: http://www.ncbi.nlm.nih.gov/geo/

Up-regulated or higher (319):
ACOT12, ADGRE1, ADGRG7, AKR1D1, ANKRD18A, ANKRD34A, ANXA3, ANXA8, APCDD1, APOBEC1, AQP7, ASB12, B3GAT1, BBOX1, BCKDK, BEX1, BICDL2, BMP5, BMPER, BTBD16, BTF3P11, C3orf52, C3orf85, C9orf152, CA9,
CALHM4, CCBE1, CCDC196, CD1D, CDH19, CDHR2, CETP, CFP, CFTR, CHRNB4, CHST4, CIMAP1C, CIMAP3, CLCA4, CLDN10, CLDN8, CLEC12A, CLEC1B, CLEC4M, CLIC3, CLIC6, CLRN3, CLTRN, CNKSR1, COLEC10,
CORO7, CRHBP, CTAGE1, CTSV, CTTNBP2, CXCL13, CXCL14, CXCL6, CYP1A2, CYP26A1, CYP2E1, CYS1, DACH1, DAGLA, DAZL, DDX4, DPP10, DPP10-AS1, ECM1, EDARADD, ENPP5, EPCAM, EPHA2, EPHA6, EPO,
EPS8L1, ESRP1, ESRRG, FAM201A, FAM209B, FAM3B, FAM41AY1, FAM95A, FBXL7-AS1, FCN2, FCN3, FES, FGF20, FGFBP2, FLJ16124, FLJ35816, FLJ40288, FOSB, FOXI1, FREM2, FXYD2, GABRB3, GABRR1, GABRR3, GAL3ST1,
GCSAM, GDF15, GNG8, GPM6A, GPR84, GRHL2, GSTZ1, H19, HAND2-AS1, HECW1, HGFAC, HHIP, HK3, HOXC13, ICAM4, IFNA2, IGFBP3, IGFBP7-AS1, IGFBPL1, IGHV7-81, IGLC7, IGLV1-36, IGLV2-23, IL13RA2, ILDR1,
INTS4P1, ITGAD, ITGB8, ITLN1, KANK4, KCNH7, KCNH8, KCNJ16, KIAA1210, KRT19, KRT31, KRT6C, KRT7, LCAT, LINC00052, LINC00113, LINC00163, LINC00208, LINC00305, LINC00485, LINC00487, LINC00488, LINC00628, LINC00970, LINC00992,
LINC01010, LINC01093, LINC01095, LINC01242, LINC01365, LINC01428, LINC02899, LINC02901, LOC100128239, LOC100128751, LOC100132460, LOC100505584, LOC100505906, LOC100506088, LOC100506271, LOC100507215, LOC100507603, LOC100507653, LOC100510557, LOC100996342, LOC101927502, LOC101928590, LOC101929478, LOC101929528, LOC200772,
LOC286087, LOC388210, LOC403312, LRRN1, LY6E, LYPD4, LYPD6, MAB21L1, MACC1, MAGEB6, MAGI2-AS2, MARCO, MME, MMP1, MMP7, MPPED1, MRGPRF, MT1E, MT1F, MT1G, MT1H, MT1HL1, MT1M, MT1X, MT2A,
MUC6, NALF2, NAT2, NCAN, NME8, NPTX2, NRG1, NRG1-IT1, NXF3, OR1A2, OR3A3, OR51B4, PAMR1, PCLO, PDCD4-AS1, PEG3, PEG3-AS1, PF4, PHOX2B, PKHD1, PLAC8, PLIN1, PLPP4, PNMA8A, PPBP,
PPP5D1P, PRAM1, PROM1, PRRG2, PRSS3P2, PRSS47P, PVALB, PWWP3B, PYROXD2, PZP, RAB25, RAB36, RAB3A, RALYL, RANBP3L, RDH8, RELN, REXO1L1P, RFPL1, RFPL2, RGMB-AS1, RHOXF1, RIPK4, RIPOR3, RNF208,
RPE65, RPS6KA6, RTN4RL2, S100A9, SACK1F, SDCBP2, SDR42E1, SFRP5, SFTA3, SFTPD, SHBG, SLC25A47, SLC28A1, SLC28A3, SLC34A1, SLC34A2, SLC39A5, SLC5A1, SLC8A2, SLCO1B3, SLCO4C1, SMIM24, SPATA18, SPATA31G1, SPINT2,
SPP2, SRD5A2, SRPX, STAB2, SYNPR-AS1, SYT1, SYT14, TAFA5, TAS2R40, TBC1D28, TCEAL2, TERB2, TFPI2, TGFA, THRSP, TMEM125, TMEM238, TMEM26, TMEM272, TMEM54, TNFSF11, TOP6BL, TPBG, TREH, TRPC3,
TRPV6, TSPAN1, TSSC4, TTC29, TTC36, UBE2E2-DT, UGT1A, USP43, VEPH1, VIPR1, VNN1, VWCE, VWDE, WDR86, WNT11, XPNPEP2, ZDBF2, ZMYND15, ZNF282

Down-regulated or lower (280):
LINC01139 LOC100507053 MAGEA1 COL28A1 WBP2NL ADAM21 SKA1 OLFML2B DUXAP10 CDCA8 LOC157273 LOC101927406 OR51E1 ZNF491 MAGEA3 KIF4A LOC101927066 TOP2A KLHL30-AS1 LOC286370 MUC2 CDCA2 ALPK3 HAVCR1 FZD10
OPRPN KRTAP4-7 NEK2 LANCL3 CHST10 RNF186 GRIN2B RAB3B EBF1 LINC00710 COX7B2 PAX4 LOC100509302 TEX41 AKIRIN2-AS1 CASQ2 CHRM3 ROBO1 NXPH1 C20ORF66 LOC101927843 LOC389332 POM121L8P KIF20A KERA
PCOLCE2 CELSR3 NEUROD4 CCDC81 HAVCR1P1 RBM24 EPS8L3 LHCGR VCAN CRIPTO3 MAGEC2 VN1R2 HMMR-AS1 CEMIP TMEM74 OGN IL17D SIGLEC15 ANLN SHISA3 LINC01305 ANKS1B SMNP SLC12A5 H2BC8
FLJ30901 BCL9 PTH MUC13 C22orf23 OLFML2A LOC728445 NUF2 SLITRK4 SLC30A3 COL15A1 LPL GPR158 CHRNA9 MRAP2 UPK3A NEIL3 PEG10 LOC101929550 AKR1B10 ZRANB2-AS1 PNLDC1 SOSTDC1 TAFA1 MCF2L2
TENM2 LOC100510224 LOC102800447 SPDYA CST1 LOC100508544 LOC100507156 SHISA2 NRG4 LOC100506075 THEM5 CDR1 ZNF804B SMPX LINC00616 CEP55 HTRA4 KRTAP10-11 GHRHR S100P ST8SIA5 SPATA3-AS1 CDH13 ITGBL1 CT83
CBLN1 MEIOB SMOC2 LOC100506895 HIGD1B DHDH PCDH20 ATP6V0D2 TNMD GSDMC RTL9 LOC100505851 LOC100653233 TET1 FAM218A ST8SIA6-AS1 SPOCK1 SCGN NUDT11 KCNE5 CPS1-IT1 BRSK1 LOC644135 GLYATL2 GJA5
ILDR2 CMTM2 LOC286114 PSRC1 CLGN LINC01554 HOXD4 RAX ANKRD45 VASH2 GREM1 ANKRD35 COL11A1 SYCN MAP2 SACK1D CPA6 H2BC14 LOC100286921 IRX3 SEL1L2 SCG2 DDC-AS1 CCNB2 JAKMIP2-AS1
LOC220077 FOXF2 SPX MAMSTR CRISP2 CECR2 PAGE4 SULT1C2 CENPF FMO6P ZNF416 DYDC2 LOC101929681 ALPL GTSF1 LINC00607 REN DUSP9 ASPM ENKUR XK LOC100287210 LOC221946 WWC2-AS2 CTHRC1
ELOVL3 SSUH2 ZNF890P CCDC80 CASP8AP2 PLVAP GCM1 PKN3 LOC101927967 TRIM55 SLITRK3 LINC01142 PPP4R3C TRHR F13A1 LOC100130452 LOC101929645 LOC100507390 DIO2 NAV3 LOC101928896 LINC00901 LINC00328 LOC100132369 PBK
FLJ13744 NCAPH ZDHHC8BP SCN4B TRIM16 TRHDE-AS1 GPR21 LOC401134 STEAP2 PBOV1 GTSE1-DT TLDC2 H3C10 HPGDS NHLH1 LOC646870 MRGPRX3 LOC100507123 NR2E1 MAGEC1 LINC00299 LOC101928283 KIF18B CDC14C SPINK1
RGS17 GPR88 MEX3B ANAPC2 LINC01419 LOC100507389 PRKD1 PCDHGA4 EXO1 COLEC12 GAGE12I NMRAL2P LINC00298 OR4F29 LINC01111 CLEC5A PRAMEF12 TEX47 ZC2HC1B LOC101928418 LOC284561 LMX1B H3C12 ARGLU1-DT CRYGA
PPM1E POU4F1 TENT5B ZIC2 GPC3
